Gene set: CPC004 MCF7 6H-ouabain-10.0
Species: Homo sapiens
Database: Enrichr library LINCS L1000 Chem Pert
Set type: genes differentially expressed after treatment with a drug or compound
Resource: https://clue.io/

Up-regulated or higher (98):
- AASS (aminoadipate-semialdehyde synthase)
- ACAA2 (acetyl-CoA acyltransferase 2)
- ADCYAP1 (adenylate cyclase activating polypeptide 1)
- AHCYL2 (adenosylhomocysteinase like 2)
- AKIRIN2-AS1
- AKR1A1 (aldo-keto reductase family 1 member A1)
- AKR1C3 (aldo-keto reductase family 1 member C3)
- ALDOC (aldolase, fructose-bisphosphate C)
- AMDHD2 (amidohydrolase domain containing 2)
- APOO (apolipoprotein O)
- ARHGAP28 (Rho GTPase activating protein 28)
- ARID5B (AT-rich interaction domain 5B)
- ATP2B1 (ATPase plasma membrane Ca2+ transporting 1)
- BAG4 (BAG cochaperone 4)
- BDH2 (3-hydroxybutyrate dehydrogenase 2)
- BIN3-IT1 (BIN3 intronic transcript 1)
- BMP1 (bone morphogenetic protein 1)
- C11orf71 (chromosome 11 open reading frame 71)
- C1QA (complement C1q A chain)
- CACNA2D2 (calcium voltage-gated channel auxiliary subunit alpha2delta 2)
- CACNG4 (calcium voltage-gated channel auxiliary subunit gamma 4)
- CACNG5 (calcium voltage-gated channel auxiliary subunit gamma 5)
- CARMIL1 (capping protein regulator and myosin 1 linker 1)
- CASKIN2 (CASK interacting protein 2)
- CAT (catalase)
- CCDC59 (coiled-coil domain containing 59)
- CCND2 (cyclin D2)
- CD3G (CD3 gamma subunit of T-cell receptor complex)
- CEP104 (centrosomal protein 104)
- CFH (complement factor H)
- CHD8 (chromodomain helicase DNA binding protein 8)
- CINP (cyclin dependent kinase 2 interacting protein)
- CLDND1 (claudin domain containing 1)
- CLEC10A (C-type lectin domain containing 10A)
- CNPPD1 (cyclin Pas1/PHO80 domain containing 1)
- CNTFR (ciliary neurotrophic factor receptor)
- COL10A1 (collagen type X alpha 1 chain)
- COPZ2 (coat protein complex I subunit zeta 2)
- COX7C (cytochrome c oxidase subunit 7C)
- CPA2 (carboxypeptidase A2)
- CPLX2 (complexin 2)
- DBI (diazepam binding inhibitor, acyl-CoA binding protein)
- DLD (dihydrolipoamide dehydrogenase)
- DNAH6 (dynein axonemal heavy chain 6)
- DPM2 (dolichyl-phosphate mannosyltransferase subunit 2, regulatory)
- DTNA (dystrobrevin alpha)
- DYRK1B (dual specificity tyrosine phosphorylation regulated kinase 1B)
- ELAC2 (elaC ribonuclease Z 2)
- EPS8L1 (EPS8 signaling adaptor L1)
- GFAP (glial fibrillary acidic protein)
- GOLGA2 (golgin A2)
- GPR137 (G protein-coupled receptor 137)
- GRIK1 (glutamate ionotropic receptor kainate type subunit 1)
- GTF2E2 (general transcription factor IIE subunit 2)
- HAVCR1 (hepatitis A virus cellular receptor 1)
- HEXB (hexosaminidase subunit beta)
- HIGD1B (HIG1 hypoxia inducible domain family member 1B)
- HNF4A (hepatocyte nuclear factor 4 alpha)
- HNF4G (hepatocyte nuclear factor 4 gamma)
- HNRNPL (heterogeneous nuclear ribonucleoprotein L)
- HOMER2 (homer scaffold protein 2)
- IDUA (alpha-L-iduronidase)
- IGSF9B (immunoglobulin superfamily member 9B)
- IL17RB (interleukin 17 receptor B)
- IQGAP1 (IQ motif containing GTPase activating protein 1)
- JPT2 (Jupiter microtubule associated homolog 2)
- KANSL1L (KAT8 regulatory NSL complex subunit 1 like)
- KCNK1 (potassium two pore domain channel subfamily K member 1)
- LOC100505650
- NOP14-AS1 (NOP14 antisense RNA 1)
- NOTCH1 (notch receptor 1)
- NPRL3 (NPR3 like, GATOR1 complex subunit)
- NRP1 (neuropilin 1)
- NRXN2 (neurexin 2)
- NTRK2 (neurotrophic receptor tyrosine kinase 2)
- NUSAP1 (nucleolar and spindle associated protein 1)
- OGFRL1 (opioid growth factor receptor like 1)
- P2RY2 (purinergic receptor P2Y2)
- PGRMC1 (progesterone receptor membrane component 1)
- PKP3 (plakophilin 3)
- PPFIBP2 (PPFIB scaffold protein 2)
- PPIA (peptidylprolyl isomerase A)
- PPP2R5A (protein phosphatase 2 regulatory subunit B'alpha)
- PPP2R5B (protein phosphatase 2 regulatory subunit B'beta)
- PPP2R5C (protein phosphatase 2 regulatory subunit B'gamma)
- PRC1 (protein regulator of cytokinesis 1)
- PRCP (prolylcarboxypeptidase)
- RACGAP1 (Rac GTPase activating protein 1)
- RAD50 (RAD50 double strand break repair protein)
- SFI1 (SFI1 centrin binding protein)
- SLC30A3 (solute carrier family 30 member 3)
- SPAG7 (sperm associated antigen 7)
- SPDL1 (spindle apparatus coiled-coil protein 1)
- STUM (stum, mechanosensory transduction mediator homolog)
- TAF1A (TATA-box binding protein associated factor, RNA polymerase I subunit A)
- TBC1D1 (TBC1 domain family member 1)
- XK (X-linked Kx blood group antigen, Kell and VPS13A binding protein)
- ZNF862 (zinc finger protein 862)

Down-regulated or lower (88):
IGHM NT5DC2 ALDH6A1 UBE3C GUCY1B2 EPS8L1 LRP10 PRDM14 MNAT1 CNGB1 AGER XPNPEP3 MELK NRAS CETN3 AAGAB PAK6 ARPP19 FUBP1 PSMB10 DNAJC16 HSP90B1 LHX1 AQP5 HSPH1
ARID4B HNRNPH2 BBIP1 NHLRC2 ELAVL1 DMAC2 AFM WNT6 PDGFRL FHL1 PCM1 ARNT2 PRB1 RPP38 C3 ATXN7L1 TIAM1 NR0B1 PFKL ANKRD2 IL6ST BSPRY TRAPPC6A DNAH3 FAM117A
CD3E CD80 RAB31 ERAP1 ZNF586 C6orf62 CCHCR1 DICER1 NR0B2 WIPI1 ASB4 DHX32 DDR1 CAP2 ERG28 NPEPL1 GABBR1 CASP10 CALM1 ADAMTS8 HGFAC VIPAS39 AGXT IL16 COASY
MPC2 WASHC4 LYRM1 ITFG1 RFC2 COPB2 DNAJC4 PPP1R16B IPO13 SIRAL2 GABPB1-IT1 GUCY1B1 KXD1
